Set: Pias-Like Coactivator Zmiz1 Coregulates GSE66145 2
Species: Mus musculus
Database: Enrichr library RNAseq Automatic GEO Signatures Mouse
Study: GSE66145
Set type: genes differentially expressed between conditions of a GEO RNA-seq study

Up-regulated or higher (250):
2510009E07Rik, Aars2, Abca4, Ccr9, Acot2, Acss1, Actn2, Adamts12, Adamts3, Aebp2, Aff4, Ahi1, Ahnak, Aida, Akt3, Ampd2, Antxr1, Aqp11, Arhgap19, Arhgap29, Atp1b1, Atp8a2, Bard1, BC106179, Bex1,
Birc5, Bmi1, Brd10, C1rb, C1rl, Cacna1d, Cadm1, Camk2d, Cbfa2t3, Ccn2, Ccr8, Ccsap, Cd164, Cd226, Cd24a, Cd274, Cdc14b, Cdc20b, Cdc42ep3, Cdc42se1, Cdk20, Cdkn2a, Cdr2, Cecr2, Cgas,
Chchd3, Chdh, Chordc1, Ckap2l, Cotl1, Cpt1a, Csrp1, Cth, Ctsl, Cx3cr1, Cym, Dact1, Dapl1, Dgkg, Dhcr24, Diaph3, Donson, Drc5, Dsn1, Dynll2, Dynlt1b, Dynlt1f, E2f1, E2f2, Eci3,
Edem1, Eeig2, Egln3, Emb, Ermp1, Esrp2, Etv5, Exoc4, Exoc5, Fam217a, Fam219b, Gadd45g, Gata3, Gatad1, Gfpt1, Gm11978, Gm15459, GM9987, Gnas, Gnb1, Gpr132, Gpr174, Gpr25, Gzma, Heg1,
Hjurp, Hmgb3, Hnrnpll, Homer1, Cpd, Hp1bp3, Hs6st1, Hsp90ab1, Ica1l, Id1, Ikzf1, Il12rb2, Il17rb, Il4ra, Il6ra, Il7r, Inava, Insl5, Iqch, Iqsec1, Itm2a, Ivns1abp, Jmy, Kctd12, Kif14,
Klhl36, Klhl8, Lcp2, Lmo4, Lpcat3, Lrch3, Lrp4, Lrrc17, Lsmem1, Lynx1, Lztfl1, Mab21l2, Mcu, Med13, Megf9, Mill1, Mmp13, Mns1, Mob3b, Mtss2, Mybl2, Myl12a, Myo6, Ncald, Ndfip1,
Nfkbie, Nkx2-2, Myc, Npffr1, Npl, Nrip1, Nucks1, Nup107, Osr2, Otulinl, Pask, Pcnx1, Pdcd1, Pdgfc, Pik3cb, Pik3r5, Plpp1, Plpp3, Pm20d1, Pnp, Pnp2, Ppfia2, Ppm1h, Ppp1cb, Prkaa2,
Ptpn7, Rab30, Rabggtb, Rad18, Rad21, Ramp3, Rasgrp1, Rbmx, Retreg2, Rmi2, Rpa3, Rpp30, Rps6ka2, Rras2, Rrm2, Rtn4rl2, Samsn1, Sap30l, Scin, Sec24d, Sema4c, Sema6a, Sla, Septin10, Serpinb1a,
Serpine2, Sfmbt1, Sp5, Shroom2, Skp1, Slc1a4, Slc25a38, Slc35b4, Slc35d1, Slc38a1, Slc3a2, Slc41a1, Slc6a20a, Slc7a11, Slc7a1, Slc9a9, Slit1, Slk, Snx13, Sowahc, St3gal2, Stc1, Ston1, Sumo2, Sytl2,
Sytl3, Tax1bp3, Tbc1d9b, Tfrc, Tgfb3, Tgfbr3, Tmem131, Tmem151b, Tmem158, Tmsb4x, Tnk2, Tpm4, Trim24, Trio, Trpv6, Tsg101, Vegfb, Vim, Wdr33, Wfs1, Zbtb18, Zcchc14, Zeb1, Zfp960, Zmiz1

Down-regulated or lower (250):
Lck, Ddb2, Scrn1, Mr1, Cd96, Erich1, Prag1, Spint2, Man2b2, Tnfrsf14, Ctsw, Dnah9, Alox5ap, Xxylt1, Rab3ip, Tmem231, Fkbp5, Sema4g, Ifngr1, H2-DMb2, Fbxw10, Sema4d, Trbv20, Armh4, Cldn4,
Treml2, Tjp3, Zfp219, Sh2d3c, Cacnb3, Ceacam1, Ms4a6b, Adgrg1, Inpp4a, Nherf2, P4ha2, Usp53, Creb3l2, Bcl9, Anxa7, 1500009L16Rik, Itgb7, Adcy6, Miga1, Dap, Fbxl12, Slc7a7, Plaat3, Fhl3, Ddt,
Skil, Bmf, Atosa, Enah, Trim26, Cyth3, Selenbp1, Tmem229b, Extl3, 1700025G04Rik, Ahcyl2, Barx2, Muc3a, Wnt5b, Slc16a1, Pik3ip1, Cd5, Slfn5, Mcam, Gramd2b, Nsg2, Man1a, Ttc38, Cd6, Nfatc2,
Slc25a35, Lpin1, Aldh7a1, Prkcsh, Angel1, Matk, Trac, Tead1, Coro1a, Ltb, P3h4, Ada, Mtif2, Ighm, Ampd1, Igtp, Vwa1, Prmt2ip, Dnaaf5, Sema7a, Col16a1, Plekha2, Dkkl1, Itpa-ps1, Slc44a1,
Fsip2l, Prss3b, Pten, Erc1, Hdac7, Sema5a, Ifi27, Nyx, Abcb4, Sqor, Acnat1, Idnk, Frrs1, H2-Eb2, Fxyd5, Znrf1, Slit3, Gm5511, Pdlim4, Chrna9, Padi4, Ccr7, Cyp4f16, Trim34a, Gm5537,
Zfr2, Trim25, Dhrs7, Ccdc33, Ralgps1, Kcnh2, Tefm, Ddit4, Ofcc1, Plod2, Lgals3bp, Rasa4, Uaca, Slc43a2, Fam3c, Gpat3, Slfn9, Gbp4, Ngfr, Meis3, Adam6b, Cd3d, H2-DMb1, Slfn8, Zfp97,
Acad10, Pik3r3, Slfn2, Tspan15, Adamts20, Mtus2, Gm8203, H2-T22, Ctsb, Chrnb1, Plac8, Clybl, Snx9, Tbx19, Timp2, Ube2h, Vangl2, Ivd, H2-T3, Tspan13, Ms4a4b, H2-Oa, Gsn, Scap, Rsad2,
Gsta4, Patj, Zc3h12d, Bst2, Cd7, Gm15421, Card6, Cep170b, Hivep2, Ripor2, Ndrg2, Islr, Rgl3, Islr2, Slc27a1, Tnfsf10, Mzb1, Dapk1, Sestd1, Lsp1, Prss57, Ppp3ca, Anxa5, Epsti1, Pnpo,
Zfp65, Arhgef3, Grhl3, Eno1b, Pigs, Pax7, Traf3ip3, Cfap157, Ighd, Ddi2, Ldlrap1, Cd3g, Fzd5, Ptprj, Krabd3, Cfap418, Selenop, Tes3-ps, Acsf2, Tec, Stra6, Espnl, Pkdcc, Lama5, Rasgrp2,
Gbp9, Ccl27a, Oas1c, Dtx3l, Tmem45a, H2-T10, Padi3, Prr5, Tagln2, Sgsh, Scd2, Lzts2, Scn5a, St8sia1, Gm6136, Abcc1, Cacna1c, Glipr2, Gemin5, Acss2, Zfp563, Cpq, Irag2, RP23-281F13.1, Prickle1
